# NR2C2 KO MOUSE GSE21903 CREEDSID GENE 2200 DOWN

Organism: Mus musculus (genes given as human orthologs)
Source: ChEA3 benchmark signatures
Content: genes that go down after a single transcription factor is knocked out, knocked down or overexpressed (GEO study)

Genes (239):
A1CF, AACS, AADAC, ABCB4, ABCC3, ABCG5, ACADM, ACOT1, ACOT13, ACOX1, ACSL5, ADH1A, ADIPOR2, AGMAT, AKR1A1, ALAS1, ALAS2, ALDH1A1, ALDH1B1, ALDH2, ALDH3A2, ALDH6A1, ALDH8A1, AMBP, AMY1A,
AOX1, APOA4, APOC2, APOC3, APOE, AQP8, ARG1, ARSA, ASGR1, ASPG, ASS1, ATOX1, ATP5MC3, ATP5PF, AZGP1, BCKDHB, BDH1, BPHL, BST2, CAT, CD36, CD81, CFD, CIDEA, CIDEC,
CLSTN3, CMBL, COX5B, COX6A1, COX6C, COX8A, CREG1, CRELD2, CRYZ, CWC15, CYB5A, CYB5B, CYP2E1, DBI, DBP, DCAF11, DDAH1, DDT, DGAT2, DHRS7, DNAJC19, EBP, ECHDC3, ECI1, ECI2,
EHHADH, ELOVL5, ELOVL6, EMC9, ENTPD5, EPHX2, ESD, EVA1A, FABP2, FASN, FMO5, FTCD, FTH1, GAS6, GBE1, GCDH, GCHFR, GCKR, GCLC, GLRX5, GLS2, GLUD1, GMNN, GOT2, GPD1,
GPT, GPT2, GPX1, GPX4, GRN, GSTA1, GSTA2, GSTA3, GSTK1, GSTM2, GSTT2, GSTZ1, GYS2, HADH, HERPUD1, HIBADH, HMGCL, HP, HPD, HSD17B10, HSD17B11, HSD17B4, HSP90B1, HSPA5, HYI,
IFI27, INMT, INSIG2, ISCU, ITM2B, JUND, KHK, KRT8, LAMP1, LARS2, LDLR, LEAP2, LECT2, LGALS1, LMTK1, MACROD1, MAOB, MARCHF8, MARCO, MAT1A, MFSD2A, MGST1, MKNK2, MPC1, MRAP,
MSRA, MT-CO2, MT-ND4L, NADK, NAT8, NDRG2, NDUFA13, NDUFA2, NDUFB3, NDUFB7, NEAT1, NIPSNAP1, OAT, PALS2, PAOX, PAQR7, PCBD1, PCSK6, PCYT2, PEBP1, PECR, PEX11A, PEX16, PGM2, PGRMC1,
PIGT, PLIN2, PLIN4, PLS3, PON1, PPARA, PRODH2, PRXL2A, PRXL2B, PTMS, QDPR, RARRES2, RBP4, RDH16, REEP6, RETSAT, RGN, RIDA, ROMO1, S100A10, SAA2, SARAF, SC5D, SCP2, SDS,
SEC14L2, SELENOP, SEPHS2, SERPINA6, SGK2, SLC16A11, SLC22A1, SLC25A10, SLC25A19, SLC25A47, SLC25A5, SLC27A5, SLC35E3, SLC38A3, SLC47A1, SLC67A1, SLCO2B1, SORD, SREBF1, STARD10, SUCNR1, SUOX, TALDO1, TAT, TDO2,
THRSP, TMBIM6, TMT1B, TUBA1C, TUBB2A, TYSND1, UBB, UBC, UGDH, UGT3A1, UQCR11, UROC1, VNN1, WFDC2
